# Streptozotocin-138 mg/kg in Saline-Rat-Liver-3d

Organism: Rattus norvegicus
Source: Enrichr library DrugMatrix
Set type: genes differentially expressed in rat or human cells and tissues after a compound
Resource: https://ntp.niehs.nih.gov/drugmatrix/

Up-regulated or higher (294):
Abcb11, Abcc6, Acaa2, Acads, Acox2, Acp2, Acsl1, Acta2, Adamts1, Adh1c, Adipor2, Ahcy, Akr1a1, Akr7a3, Alad, Amacr, Apoa1, Apoa2, Apoe, Araf, Arhgef19, Tat, Atf3, Atp2b1, Atp5f1c,
Atp5mc1, Atp5mc2, Atp5mc3, Atp6v0e2, Azgp1, Baat, Babam2, Bckdhb, Bkgd, Bola1, Bola3, Bsg, Btg2, C18h18orf32, Cd302, Cdh17, Cela1, Ces1c, Chdh, Cideb, Cisd1, Cisd3, Cope, Cox5a, Cox7b,
Cpb2, Crb3, Crem, Crym, Csad, Csrp1, Cuta, Cxcl1, Cxcl12, Cyp2a2, Cyp2c11, Cyp3a18, Cyp3a23-3a1, Cyp4f6, Dcakd, Dcxr, Ddc, Depp1, Dhdds, Dhrs3, Dnajc15, Dnajc3, Dnpep, Dus1l, Dusp3,
Echdc2, Echs1, Egfr, Egr1, Emc10, Ephx1, Ephx2, Ergic1, Erp29, Esd, Exosc4, Fasn, Fbp1, Fos, Ftcd, Fth1, G0s2, G6pc1, Gadd45a, Gamt, Gbe1, Gc, Gck, Gckr, Gda,
Glod5, Gnmt, Gpat4, Gstm1, Gstt3, Guk1, H1f0, Haao, Hadh, Hao2, Hikeshi, Hp, Hrg, Hsd17b10, HSD3B, Hsd3b7, Hspa5, Id2, Ier2, Il1a, Immt, Insig2, Ip6k1, Isca1, Isca2,
Isyna1, Itih3, Itpa, Jun, Khk, Klf6, Klf9, Kmt2b, Ldha, Ldhal1, Ldhd, Lman1, LOC100125365, LOC302085, Ltap1, Maob, Map2k5, Mcrip2, Mdh1, Mfsd2a, Mgat4b, Mif, Mpp1, Mpst, Mrpl15,
Mrpl28, Mrps16, Mrps23, Mrps33, Mrps7, Msrb1, Mterf4, Naxe, Ndufa3, Ndufaf8, Ndufb7, Ndufb8, Ndufs7, Ndufv2, Nedd8, Nfe2l2, Nme2, Nomo1, Nop9, Notch2, Nr0b2, Nr1h3, Nr1h4, Nrep, Ntmt1,
Nubp1, Orm1, P2ry2, P4hb, Pah, Park7, Parp16, Pbld1, Pccb, Pck1, Pdia4, Pdk4, Pecr, Pfdn1, Pfdn5, Pgam1, Pgk1, Phlda3, Pklr, Pmpca, Pmvk, Pnrc1, Pop5, Ppa1, Ppie,
Ppp1r3c, Prelid1, Psmb4, Psmb7, Psmc2, Psmd2, Psme1, Pts, Pttg1ip, Puf60, Pyroxd2, Rab17, Rarres2, Rbp1, Rdh16, Retsat, Rexo2, RGD1561181, RGD1565157, Rnpep, Rpl10, Rpl10a, Rpl29, Rpl32, Rps10,
Rps15, Rps17, Samm50, Sar1b, Sdc2, Sdf2l1, Sdhb, Sec11c, Selenbp1, Sephs2, Septin9, Serpina10, Serpina3c, Serpina3m, Serpina3n, Sert1, Shmt2, Sik1, Slc22a1, Slc25a25, Slc25a3, Slc34a2, Slc38a2, Slc39a4, Slco2b1,
Sod1, Spp2, Stac3, Stmp1, Sts, Suclg1, Sult1a1, SULT1C1, Sult1e1, Tagln2, Tcp1, Tfrc, Tgm2, Timm10, Tmem147, Tmem14c, Tmem150a, Tmem205, Tmem256, Tmem50a, Tmem53, Tmem97, Tprg1l, Trib1, Tsc22d1,
Tsku, Tst, Ttc13, Ttn, Ugt2b15, Uqcc2, Uqcrc2, Urah, Urod, Use1, Vmp1, Vtn, Wbp1l, Wdr83os, Wfdc2, Xpo7, Yipf1, Zfp36, Zfp36l1

Down-regulated or lower (306):
Tnfsf12, Itih4, St3gal6, Cyp2c22, Maf1, Rps3a, Akr1d1, Vps51, Rpl39, Rpl18, Rps11, Psma6, Inpp5b, Bzw1, Tpsb2, Hal, Adhfe1, Tgoln2, Ibsp, Cyp2e1, Akr1c14, Hnrnpm, Fetub, Vegfa, Tubb5,
Pon2, Mtch2, Il33, Ei24, Fcna, Tram1, Fndc3a, Cdc42, Apoc1, Agl, Acsm2, Papss2, Akap8l, Ak2, Amfr, Sf3b2, Pnp, Prodh2, RGD1564906, Arf4, Kdelr2, LOC120101643, Jade1, Eif2s1, Serp1,
Selenow, Plaat3, Pgrmc1, Smpd1, S100b, Psmd4, Slc40a1, Aspg, Fabp1, Avpr1a, Ptgr1, Scp2, Tcp11l2, Atp5f1a, Dio1, Ca3, Phb2, Cd36, Gabarap, Mpc1, Grhpr, Cops9, Prkd3, C5l1, Pgap6,
Id3, Osgin1, Abhd14b, Selenop, Mtarc1, Nit2, Prlr, Sult2a1, Washc3, Rpl12, Cstb, RT1-Da, Selenoi, Lsr, Myd88, Alb, Upb1, Hacl1, Kcna2, Scn4a, Otc, Uso1, Klkb1, Cd1d1, Usp38,
Txnip, Cavin3, Cyp1a2, Cyp2c6, Aadac, Gsta3, Tacr1, Ccs, Cfi, Gdi2, Ugp2, Dhtkd1, Ammecr1l, Tm4sf4, Pigr, Mat1a, Nptxr, Atp5pb, Rpl6, Sfr1, Nedd4, Acaa1b, Cept1, Spcs3, Fmo5,
Comt, Pkdcc, Rbbp7, Slc25a20, Mrps5, Rcl1, Serf2, Dusp2, Dpys, Minpp1, Sparc, Tm9sf2, Ppif, Ddx27, Proc, Snrnp25, Hspa8, C9, Popdc2, Tmed2, Cmpk1, Polr2i, Hmga2, Rdh7, Bri3,
Ppp4r3a, Slc2a2, Pxmp2, Aox1, Acadvl, Trpm7, F10, Tspan12, Rnf128, Rtcb, CES5, Sds, Dhrs1, LOC685548, Srsf11, Dusp7, Mst1, Mgat3, Cdc50a, Hpn, Serpind1, Enpp2, Tmed7, Iah1, Nupr1,
Ndufa5, Rps8, Adi1, Tmem176a, Clk4, Nap1l4, Ang, Nos2, Psma2, Prr14, Trappc13, Plbd1, Dram2, Mmp2, Gne, Pcbp1, Srm, C4bpb, Kynu, Tmem126a, Akap4, Slc10a1, Prdx1, Hnrnpk, UGT1A6,
Vps29, Acsl4, Hprt1, Smim14, Mtarc2, Rheb, Msmo1, Rnf10, Abtb2, Rps20, Acly, Ubl3, Ccl6, Btf3, Asgr2, Marchf6, Pdia3, Cdh1, Fads2, Apcs, Nrbp2, Lgals8, Col18a1, Lcat, Adss2,
Slc27a2, Sec11a, Manf, Lamp2, Dnajc12, Fem1b, Decr1, Aldh6a1, Fmo3, A2m, Wbp2, Uba2, Mtpn, Rps6, C1qc, Rpl23, Mrfap1, Inhbe, Npc2, Cul3, Slc38a3, Ehhadh, Alcam, Ipo7, Rrp7a,
Rnase4, Perp, Fabp7, Sec22b, Zfand6, LOC679725, Igfbp2, Psma1, C3, Rida, Pabir1, Apoa5, Pnpt1, Gemin6, Slc22a18, Pold4, Mrps12, Rfc1, Rnf130, Acadm, Pon1, Eif3h, Ube2f, Cycs, Cp,
Eif2s2, Npm1, Aadat, Emc3, Mal2, Srd5a1, Eif5, Ndufb5, Acsl3, Plau, Gsta2, Adtrp, Polg2, Cdo1, Msl2, Hsd17b2, Serpina11, Cpt1a, Lcn2, Ccdc47, Mbl1, Psma4, Cyb5a, Mgst1, Adora3,
Rnls, Hsbp1, Sc5d, Sumo3, Aldh3a2, Psma5
